# MGS1316 Murine left ventricle E18 v E12p5 GSE51483

Organism: Mus musculus
Source: Enrichr library SysMyo Muscle Gene Sets
Set type: genes differentially expressed in disease samples or models against controls
Resource: http://sys-myo.rhcloud.com/

Down-regulated or lower (120):
1110032F04Rik, 4933417O13Rik, Alcam, Alg2, Alg9, Amn, Apex1, Armc10, Armh4, Arxes1, Arxes2, B3galnt1, BC055324, Bex2, Ccdc112, Ccdc3, Ccp110, Cdca5, Cdkn1c, Ch25h, Cks1b, Cnn1, Cyp7b1, D430019H16Rik, Dact1,
Dck, Dgkk, Dscc1, Efna4, Elovl6, Erc2, Evc2, Fam169a, Fbxo5, Fndc4, Fstl1, Gar1, Gpc3, Gpr37, Gprasp2, Gstcd, Hba-x, Hbb-y, Hmga2, Hs6st2, Impdh2-ps, Itm2c, Jpt2, Kcne5, Kctd15,
Ldlrad3, Lgi2, Lrch2, Lrmda, Lrrc42, Marveld2, Mdk, Melk, Mest, Mical2, Mllt3, Nap1l1, Ndn, Nefl, Nek3, Ninl, Nipsnap1, Nme7, Nmral1, Nras, Nrep, Nudt11, Pabpc4l, Pbx2, Pdia4,
Pdlim7, Phf5a, Pak1, Plac1, Poli, Prkar2b, Prom1, Prrx2, Ptn, Ptx3, Pycr1, Rcn1, Rcc2, Rgs19, Rnf145, Rpl4, Rps6ka6, Sema3a, Serpine2, Sertad4, Sfrp1, Sgo1, Skp2, Smarca1, Smim48,
Smpdl3b, Snai2, Sod1, Spin2c, Srsf9, Syce2, Syt11, Tenm2, Tes, Tnnt1, Tpbg, Tram1l1, Trim27, Trip13, Tro, Vegfc, Wscd2, Rad51, Zc3hav1l, Zfp711

Study: GSE51483
